# BRD-K64890080_BI-2536_MDAMB231_3_h_3.33_um

Organism: Homo sapiens
Source: Harmonizome dataset LINCS L1000 CMAP Signatures of Differentially Expressed Genes for Small Molecules
Set type: small molecule perturbation
Association: gene-small molecule associations by differential expression of gene following small molecule perturbation
Measurement: gene expression by L1000 assay

Increased expression (62):
1060P11.3, AGT, AKR1B10, ANXA4, ASRGL1, BAMBI, BLNK, BTG2, C5AR1, CALM1, CDKN1A, CEMIP2, CFB, CLDN10, DEFB1, EGR1, EGR3, EPHX1, FABP4, FABP5, FOS, FOSB, H1-2, H2AC6, H2BC12,
H2BC5, HERPUD1, HP, HSPA6, IDI1, IGHD, INSIG1, KLF9, KLK6, KRT23, LAPTM4B, LGMN, LOC100505650, LXN, MSX1, MTSS1, MUC16, NNMT, NOTCH1, NPR3, NR4A1, NR4A2, NR4A3, POSTN, PRR15L,
PTP4A1, RNASE6, SCGB2A1, SLC24A3, SLPI, SST, TFRC, THBS2, TM7SF2, TUBA4A, ZFP36, ZNF331

Decreased expression (50):
- ADRB2 (adrenoceptor beta 2)
- ANK2 (ankyrin 2)
- AP2B1 (adaptor related protein complex 2 subunit beta 1)
- AREG (amphiregulin)
- ARL4C (ARF like GTPase 4C)
- ARPP19 (cAMP regulated phosphoprotein 19)
- BMP4 (bone morphogenetic protein 4)
- C1R (complement C1r)
- C1S (complement C1s)
- CCL5 (C-C motif chemokine ligand 5)
- CD44 (CD44 molecule (IN blood group))
- CDCA4 (cell division cycle associated 4)
- CHN1 (chimerin 1)
- CHPT1 (choline phosphotransferase 1)
- CXCL14 (C-X-C motif chemokine ligand 14)
- CXCR4 (C-X-C motif chemokine receptor 4)
- DKK1 (dickkopf Wnt signaling pathway inhibitor 1)
- DKK3 (dickkopf Wnt signaling pathway inhibitor 3)
- EGFR (epidermal growth factor receptor)
- FRZB (frizzled related protein)
- GATA3 (GATA binding protein 3)
- GBP1 (guanylate binding protein 1)
- GPR171 (G protein-coupled receptor 171)
- HOPX (HOP homeobox)
- HOXA10 (homeobox A10)
- JADE2 (jade family PHD finger 2)
- KEAP1 (kelch like ECH associated protein 1)
- MMP14 (matrix metallopeptidase 14)
- MSLN (mesothelin)
- MYBL1 (MYB proto-oncogene like 1)
- NR3C1 (nuclear receptor subfamily 3 group C member 1)
- NUP62 (nucleoporin 62)
- OLFM4 (olfactomedin 4)
- PDGFRL (platelet derived growth factor receptor like)
- PHLDA1 (pleckstrin homology like domain family A member 1)
- PSRC1 (proline and serine rich coiled-coil 1)
- RAD51C (RAD51 paralog C)
- RGS5 (regulator of G protein signaling 5)
- RRS1 (regulator of ribosome synthesis 1)
- SFRP1 (secreted frizzled related protein 1)
- SUV39H1 (SUV39H1 histone lysine methyltransferase)
- TARP (TCR gamma alternate reading frame protein)
- TRBC1 (T cell receptor beta constant 1)
- TSPAN4 (tetraspanin 4)
- TSPAN8 (tetraspanin 8)
- VGLL4 (vestigial like family member 4)
- WEE1 (WEE1 G2 checkpoint kinase)
- YWHAE (tyrosine 3-monooxygenase/tryptophan 5-monooxygenase activation protein epsilon)
- ZBTB18 (zinc finger and BTB domain containing 18)
- ZHX2 (zinc fingers and homeoboxes 2)
